Smarca2 Lead Retargeting Smarca4 GSE122631 2
Homo sapiens, Enrichr library RNAseq Automatic GEO Signatures Human

Study: GSE122631
Set type: genes differentially expressed between conditions of a GEO RNA-seq study

Up-regulated or higher (250):
TM4SF1, ARL4C, BHLHE40, PHLDA2, IL13RA1, SMARCA2, PLPPR4, RGS2, SEL1L3, AXL, PRSS12, FBN1, CSPG4, MGLL, COL8A1, AHNAK, TAP1, LAMA2, COL5A1, FBLN5, FOXC2, FAM114A1, COPZ2, EPHA5, VWA1,
MSC, LOXL2, BICC1, ACTG2, SH2B3, DSEL, ADAMTS15, SOCS3, HRH1, COL16A1, COL6A1, LARP6, NTM, GBP1, TAGLN2, F2RL2, LGR5, SHISA2, STC2, CD248, ADAMTSL1, ADAM12, MYOF, ABCA8, ASS1,
SRPX, BMP1, STOM, TBC1D2B, NCAM2, RAB3B, LOX, NHSL3, SPOCD1, HIVEP2, FOXD1, ITGA11, PDGFRB, DSP, FAR2, LTBP2, MAN1A1, OLFML3, EDIL3, NFIX, PFKP, NTN4, SNAI2, DCBLD2, SPSB1,
GAS6, GPER1, LIF, S100A11, VASN, TMBIM1, OPTN, P4HA3, EDNRA, HAPLN1, ANXA4, SEC24D, OLFML2B, DAB2, TIMP2, KRT8, MMP1, LDHA, ALCAM, P4HA2, DIRAS3, PERP, COL4A1, FBLN2, HLX,
IGF2, AQP1, TGFB1, EMILIN1, HLA-E, PAPSS2, LGALS3BP, ADGRA2, GPR176, STC1, PIK3CD, FSTL1, SH3KBP1, FABP3, LOXL4, GLIPR1, TGM2, S100A16, LGALS1, SFXN3, ITGA1, TSPO, SLFN5, VDR, CD70,
SYNC, HOXC4, TRIM16, ADAM9, PALMD, COL6A3, OLFML2A, IL32, ADAM19, KCNMA1, CD164, KLF4, LAMC2, DCN, CAV1, MFAP4, LUM, RCAN3, EHD2, RGS4, MXRA5, NAV1, CMKLR1, VGLL3, PIEZO1,
TBC1D2, ECM1, CD44, RUNX1, DKK2, MT1E, HTRA1, STEAP3, MEOX2, SLIT3, S100A10, EVA1A, SORCS2, PLAUR, CDH13, HMCN1, TNS1, OLFM2, MVP, COL6A2, SLC16A3, POSTN, SERPINE2, S100A4, KDELR3,
CAPG, DDR2, CREB3L1, WNT5B, DYNLT3, UACA, MAP1A, ARHGAP24, FAP, PDLIM1, CCPG1, EPS8, SYNE1, RAB11FIP5, TMEM158, LAPTM4A, MPP4, NBL1, COL1A1, COL3A1, ELOVL1, SCG2, WIPI1, EGFR, DKK3,
STING1, SGMS2, GFPT2, TFPI, DGKA, ITGA3, KLF2, MBNL1, FN1, LRP10, CTIF, HSPB1, ISLR, COXFA4L2, STK17B, KRT7, PRKCA, KCTD12, FXYD5, KRT80, EMP3, TRIM47, APOBEC3C, CPZ, JUNB,
COL5A3, ITGB3, ALPK2, IGFBP7, GREM1, COL1A2, TNC, VEGFC, KCTD4, PPIC, BGN, PRRX1, GSN, ENDOD1, MICAL2, QSOX1, ANXA2, COL12A1, TFEB, ARHGAP10, FOXG1, LGALS3, AHNAK2, NFIC, ZIC1

Down-regulated or lower (250):
ABCB1, ABCC9, ABCG2, ACVR2B, ADAMTS19, ADGRV1, ALKAL2, ARHGEF39, ARID3B, ARK2C, ARVCF, ASCL1, BCL7A, BRSK2, C9orf72, CA14, CAMKV, CCDC88C, CCNJ, CD93, CDC25A, CDC7, CDH20, CDH7, CECR2,
CELSR2, CELSR3, CEMIP2, CENPU, CENPV, CHAF1A, CHD7, CKB, CNTFR, CRB2, CSNK1A1P1, CSRNP3, CTNNA2, CTNND2, CXADR, DACH1, DCLK2, DENND11, DEPDC1B, DHFR, DNMT3B, DPPA4, DTL, DTX4, DUSP6,
E2F2, EMILIN3, ENPP2, EPB41, EPB41L4A, EPHA4, FAM184A, FGF10, FGFBP3, FGFR1, FGFR2, FIGNL2, FNIP2, FREM1, FST, FZD3, GCNT2, GDAP1, GINS1, GINS2, GJA4, GNG2, GNG4, GREB1, GREB1L,
GRK3, GULP1, H1-10, HES6, HIC2, HNRNPA1P10, HUNK, IGDCC3, IGF2BP1, IGFBPL1, ILDR2, INAVA, ISYNA1, ITGA6, ITPRID2, JARID2, KCNK5, KDR, KIAA1958, KIF21A, KLHL23, LBR, LDB2, LGALSL, LGI1,
LIG1, LIMCH1, LIN28A, LIN28B, LMNB1, LMO3, LPL, LRP2, LRRN1, LRRN3, MAP2, MAPK10, MCM10, MCM2, MCM3, MCM4, MCM7, MDK, MEIS1, MEIS2, MGAT4A, MGAT5B, MID1, MIDN, MIR1915HG,
MMD, MMRN1, MOB3B, MSI1, MTSS1, MTTP, MYCN, MYEF2, NCALD, NEFM, NELL1, NELL2, NFASC, NHSL1, NHSL2, NKX6-1, NLGN4X, NR6A1, NRCAM, NRGN, NUP210, OCSTAMP, ONECUT2, ORC1, ORC6,
PARP1, PAX5, PBX3, PCDH19, PCDH20, PDE10A, PDE3B, PDE4B, PDE9A, PGBD5, PHF21B, PHLPP1, PHYHIPL, PIK3C2B, PIP5K1B, PLCH1, PLEKHA8, PNMA2, POU2F1, POU3F2, POU3F3, POU4F2, PPM1E, PPM1L, PREX1,
PROM1, PRTG, PSRC1, PTBP2, PTCH1, PTP4A3, PTPRD, PTPRN2, PTPRZ1, RAPGEF5, RASSF2, RCOR2, RFX3, RFX4, RMI2, RNF144A, RNF157, RNF44, RP11-235E17.2, RPRML, RPS26P6, RPSA2, RTKN2, SALL1, SALL2,
SALL4, SATB2, SCG3, SCUBE1, SEC14L1, SEMA5B, SFRP2, SHC3, SINHCAF, SLC2A3, SLC37A4, SLC45A4, SLC8A3, SLIT2, SNN, SORBS2, SOX11, SOX13, SOX2, SOX21, SOX3, SPDYE10, SRRM4, ST8SIA4, STON2,
STRBP, STXBP5L, TAGLN3, TCF7, TCIM, TIMELESS, TMEM151B, TMEM169, TOX3, TRAPPC13P1, TRIM48, TRIM71, USP44, VANGL2, WFIKKN1, WNT3, WSCD1, ZACN, ZBTB16, ZBTB39, ZDHHC22, ZMYND8, ZNF273, ZNF43, ZSWIM5
